# Cell-essential genes in JHOM-1

Organism: Homo sapiens
Source: BioGRID ORCS
Library: Avana (CRISPRn, knockout, Cas9)
Format: Pool, negative selection
Genes scored: 17670
Analysis: CERES
Hit criterion: Score.2 (FDR) < 0.05
Study: Meyers RM (2017), PMID 29083409

To identify gene hits at an FDR < 0.05, ORCS estimated FDRs for the CERES Avana dataset using customized gold-standard positive and negative sets of genes. The custom positive set included genes essential in at least 90% of cell lines in both the CERES Avana dataset (PMID:29083409) and the 10 lines included in Bertomeu et al. (PMID:29038160). The custom negative set included genes essential in zero cell lines from one of the two datasets and in <=10% of the other dataset.

Hits (1895):
RAN, PSMB3, BUB3, EEF2, PSMD7, RPL37, FAU, POLR2J, POLR2L, SNRNP200, RPL23, NEDD1, SNRPD1, DBR1, DYNLRB1, WDR82, CHAF1B, CDC123, RPL12, COPB1, CDCA8, RRM2, PSMA3, PRPF19, KIF11,
ANKLE2, POLR3A, PCNA, CDC45, LSM2, SMU1, EIF2S1, KPNB1, CCT3, RUVBL1, PAFAH1B1, PSMA1, SNRPF, RACK1, UTP4, SS18L2, RPA2, WEE1, SF3A1, TXNL4A, MMS22L, HAUS1, WDR43, SNRPA1, POLR2I,
DPAGT1, SARS1, PSMA6, GINS2, CDK7, POP5, POLR1C, DONSON, SRSF2, MED30, XAB2, PSMB4, NCBP2, HNRNPK, TBC1D3C, MASTL, FARSB, NUDT21, EIF3G, SPC24, CDC16, SBDS, SNRPB, RNPC3, LUC7L3,
ESPL1, PSMD14, MYC, TRMT112, RPS13, RPL9, RPL4, POLR3K, DDB1, POLR3H, PPWD1, RPL11, ATP6V1B2, RBM8A, MAK16, DNAJC17, KIF18A, POLR2B, RPS11, POLR2A, VPS25, TOP2A, CNOT3, ETF1, TUBB,
UTP15, PFDN2, SOD1, PRPF31, SRSF7, RNGTT, TRNT1, RRM1, ATP6V0C, GEMIN5, CRCP, AIRIM, KARS1, AARS1, SNRPD2, SFPQ, RPS20, SNRPE, COPS6, PHF5A, RPS6, CDK1, INTS11, COPG1, RFC3,
SNAPC1, DDX49, SNAPC5, CIAO3, POLR2E, YARS1, PCBP2, TARS1, CDC5L, INTS3, CHEK1, SNRNP25, RPLP0, NCAPG, MTREX, CPSF4, CDC27, BUD31, PSMA5, MIS18A, NIP7, SF3B3, PSMA2, TNPO3, INTS9,
COPA, RPS9, CHMP6, EIF3B, POLD3, PDRG1, DTL, PELP1, ARMC7, PRPF8, TUBGCP2, EIF3A, NUP43, SF3B5, PSMB6, EIF3CL, ORC6, LYRM4, SDE2, PLK1, RUVBL2, RPL31, RBM22, MCM7, ATP6V1A,
RSL24D1, ELL, PMPCA, CKAP5, PSMA7, RPA1, BRF2, TAF1C, FBL, GTF3A, CWC22, GINS1, TUBGCP3, TIMM10, ALDOA, WDR75, CCT4, HYOU1, NUP93, DHX37, SF3B4, RFC2, DHX15, RPL10A, DDX56,
HAUS5, ATP6V1F, POLR2C, LSM7, SYS1, MTBP, ARL2, KANSL3, RPL18A, XPO1, POLE, LTO1, CENPW, MED11, LRR1, U2AF2, CENPK, RPL3, YKT6, CENATAC, EIF1AD, TBCB, UBL5, ELOB, RPS15A,
POLR3B, PRELID1, RPS17, NOL10, BUD23, LSM8, CLTC, PRPF38B, PPP1R8, RPS28, SF1, RPAIN, RABGGTB, PRC1, PUF60, PRPF38A, COPB2, RPS29, EIF4A3, ANAPC4, WDR18, BUB1B, OSGEP, SF3A2, NCOA4,
RPL18, ZPR1, RPS16, ANAPC11, RPL8, GUK1, RMP64, TBC1D3H, VHL, NUP205, TCP1, RPLP2, ALG11, INTS4, CDC20, NSF, SUPT6H, EIF3E, PSMB5, RCC1, EXOSC8, SMC2, NFS1, CPSF1, SLU7,
VCP, SAE1, RPL27, ZMAT2, EIF3D, POLE2, PPP1R12A, NARS1, GPN2, DHDDS, ACTR1A, SAP30BP, NIFK, CHAF1A, TONSL, CIAO1, POLR2D, SNU13, SNRPG, PMPCB, MDN1, RPL7A, RPP21, GPN3, RPL19,
TIMELESS, USPL1, EIF3I, XRCC6, CNIH4, ATP6V0B, PDCD11, SEC61A1, CIAO2B, RACGAP1, RAD9A, TRAPPC3, RBM25, COPS5, HNRNPU, SNAPC2, YJU2, SF3B1, RPL24, HEATR1, UBTF, NCBP1, ISCU, CTCF, SRSF11,
SBNO1, PCBP1, NDC80, NAA50, BIRC5, TAF6, GGPS1, SSU72, HSPA5, PSMG4, FOXD4, CCNA2, ACTL6A, DDX41, H3C15, NUTF2, SNW1, PSMG3, UBE2N, ATP6V1G1, U2AF1, UBR4, LONP1, PSMD6, POLR3F,
WDR77, DHX33, AFG2B, TSR1, POLR1A, RPS19, DYNC1I2, ANAPC1, MAD2L2, RPS24, WBP11, HSPE1, RPS3A, PSMD4, CCND1, USP5, DDX55, PRPF6, CDT1, KRR1, ZBTB11, CHMP5, NOP58, ATP2A2, EXOSC6,
SMN2, PSMA4, SPC25, TRRAP, RPL35, EIF2B3, ELP5, TRIAP1, WDR74, MCM2, NUS1, NUP133, SRSF3, NUP85, IMP3, SEH1L, NELFB, HSPA9, CDC23, PRMT1, WDR5, RPS27A, RPL17, UBC, CHMP2A,
RBM48, RPA3, RPL6, EIF3M, IK, CDC7, XRN2, NVL, URB1, ALG2, SAP18, DNAJC9, CRNKL1, TUT1, UBE2M, AURKB, SNAPC3, MTOR, IARS1, ZNF830, GPN1, SPOUT1, DUT, PWP2, SON,
PSMD3, CARS1, PDCD2, PKMYT1, CHERP, SF3A3, PRIM1, MED8, RPL7, RPAP1, TOMM22, SMG1, QARS1, TPX2, DCTN5, DNM2, GTF2B, SNRNP27, SNRNP70, HNRNPM, IMP4, SART3, MCM5, SUPT5H, ANAPC2,
SNRPC, MMS19, PSMD13, NOB1, EFTUD2, SEC13, DHX8, RAE1, NACA, RSL1D1, MRTO4, NOC3L, RPL36, SLC39A7, CFAP298, RPL32, HNRNPH1, TANGO6, RPN1, NOL6, RRS1, RPS14, RPL13, PMF1, HARS1,
RPL14, ISY1, CACTIN, NEDD8, SRBD1, CCT2, INTS5, KRI1, SYF2, EEF1A1, ARIH1, CDC42, EIF4E, VARS1, PSMG1, RBM39, USP36, PSMB1, RNPS1, PRMT5, PAM16, EIF4A1, RABGGTA, NMD3, COPZ1,
DPH3, ERH, SMC4, NOL9, KIF23, SEM1, AHCTF1, SETD1A, TINF2, ZNHIT2, CDC37, POLR1F, PAK1IP1, RRP12, SLC7A6OS, NAPA, RNMT, PSMB2, CLNS1A, GAPDH, BCL2L1, INTS7, RPS3, ECT2, PSMD1,
CSNK2B, DYNC1H1, IARS2, HYPK, NAT10, NLE1, MCM6, OIP5, TMED2, MPHOSPH10, NCAPD3, SSRP1, CENPN, RPL27A, METTL14, NOP16, PTPN23, TUBG1, VPS41, RPS18, SGO1, ZNF207, RPP40, PSMC3, DMAP1,
EIF3F, TIMM22, WDR12, EMC3, SRP54, MSTO1, ARGLU1, INTS6, YJU2B, ARCN1, TRAPPC8, SRP14, CIAPIN1, GTF2A2, BARD1, BYSL, PRPF40A, NOC4L, GINS3, BRIX1, CSE1L, ST20-MTHFS, NUF2, SMNDC1, TTC27,
ILF3, NAA15, MFAP1, DARS1, ELP1, INTS1, UFM1, NSMCE3, RAD21, TRAPPC1, RPL15, DDX18, BANP, EPRS1, GSPT1, CMTR1, UTP20, DDX11, PSMC5, WDR3, MED17, GINS4, TAF8, LSM3, ECD,
ATP1A1, TACC3, DDX54, ALG14, PPP4C, CHD4, EXOSC10, RBM14, RPL5, TRAPPC4, PPAN, NOP2, TLN1, DHPS, NRF1, EXOSC2, SF3B2, PIK3C3, RPL37A, PGD, SHQ1, ELP3, MCM3AP, BANF1, SASS6,
RTCB, MNAT1, DDX42, TRAPPC11, HNRNPC, TAF5, CHCHD4, IPO9, CDCA5, PSMB7, YPEL5, POLD1, COG3, HAUS3, PHB1, AK6, WDR55, HAUS6, CDK9, HINFP, CAPZB, IPO7, PCID2, RBBP5, RBMXL1,
TAF7, MARS1, GTF2E1, INCENP, SRP72, UTP3, CCNH, TERF1, H2BC11, IPO13, ACTR6, GRPEL1, FDXR, PLK4, DAD1, KIN, TOPBP1, CUL1, SACM1L, GRB2, PPIH, ERCC2, RRN3, TSG101, RCL1,
CDIPT, RPS12, NOP14, NUP214, RIOK2, RBM17, PAXBP1, NCAPG2, TOE1, GTPBP4, TMA16, POLR1E, PRPF3, MIS18BP1, NAE1, ILF2, PFDN6, RPS25, UBA5, RPL23A, PHB2, EBNA1BP2, HSPD1, RPS5, CCAR1,
CEP192, SOD2, HIRA, SMG6, HDAC3, NSA2, VPS28, ZMAT5, NDC1, CPSF3, PSMG2, POLR3E, PLA2G10, DDX47, URI1, PABPC1, PYROXD1, ELP6, PELO, RPS15, CCT6A, TUBGCP5, TSPYL5, AQR, EP400,
WDR7, TPR, YRDC, AURKA, GTF2F2, TOP3A, GTF2A1, SNRPB2, POLR2K, ACTR8, MED22, TERF2, FCF1, BORA, COPS8, CLP1, POP7, HAUS4, THOC7, GEMIN6, DDX10, GPS1, SNUPN, ZC3H18, CTDP1,
FEN1, CSTF1, TBP, RPS8, NDOR1, TMED7, PHAX, GNL2, DCTN6, MCM4, PSMD2, IREB2, ABCF1, SRSF10, UBA2, WDR73, ICE2, DDX24, RFC5, UQCRH, TBL3, TUBGCP4, NXF1, WNK1, WDHD1,
SRSF1, SYMPK, POLR2G, SRFBP1, RPL38, GARS1, NUP155, THOC1, ATP6V1E1, STARD7, ACTR2, TARDBP, ZC3H8, SNRNP35, CDC6, RPP30, EFL1, DNAAF10, AFG2A, SF3B6, COPE, VIRMA, KTI12, NPLOC4, HAUS8,
PSMC6, SNRPD3, RFT1, CTR9, NUP62, RAC1, RPAP2, COPS4, HSCB, DDX20, EEF1G, RPS2, BRD4, HJURP, PAF1, RGPD6, WARS1, LETM1, TUBGCP6, ZBTB35, ABCE1, NHP2, POLR1B, CPSF6, PPP1R2,
FNTB, RBBP8, LSM6, NRDE2, CPSF2, FAM25G, FMC1-LUC7L2, KAT8, GTF2H4, PI4KA, NUP160, PPA1, ANAPC15, DENR, COPS3, CEBPZ, NUBP1, NSMCE1, MEPCE, THOC5, ANKRD20A2P, EXOSC4, TBCC, SENP6, UPF1,
TRAIP, NUBP2, RBM28, PPP1R10, SNAPC4, PRPF4, MVK, VMA22, DHX9, CNOT1, GTF2H1, RPP14, TBCA, LSG1, POLR2F, CENPT, SNF8, EIF5, MLST8, RANGAP1, ALG1, ZCRB1, ANAPC5, UFD1, PSMD11,
SLC25A28, PTAR1, MCM3, PPIL4, SRRM1, RBBP4, GBF1, DDX51, CDC73, LSM4, STX18, SNIP1, VPS13D, CDC40, BUB1, SCFD1, CCT8, DTYMK, METTL16, EIF2B2, RIOK1, NFYC, HNRNPL, KIF18B, SMC3,
CFAP20, RTTN, ESS2, NUDC, EXOSC5, BMS1, GTF3C6, ZNG1B, PTK2, GNB1L, MED6, DDX59, TAMM41, PLRG1, UBE2I, CDK11A, SRF, KCMF1, XRCC3, TTI1, PSMD8, CSNK1A1, TTC4, POTEG, BUD13,
BOP1, ARMC5, SFSWAP, PSMC2, THOC3, RAD17, SUGT1, 729574, JAZF1, GEMIN4, NFYB, PPP1R7, TICRR, MED26, FAM86B1, SLC25A37, PTBP1, CENPE, FXN, PABIR1, PPP6C, NELFA, SRRT, SART1, WDR24,
NUP54, CFDP1, SNRNP40, GLRX3, EEF2KMT, TRAPPC5, POLR1H, C19orf53, NOP10, YEATS4, FBXO5, YAE1, TPI1, PES1, RPN2, NUCLEOLIN, CTNNBL1, SMG5, FDX2, CENPA, KLC2, ATR, PCF11, RBAK-RBAKDN, VRK1,
ATL2, VMP1, LARS1, POLA2, U2SURP, GGTLC2, TSEN54, EIF6, RNF4, RPL26, CHORDC1, MED4, PFDN1, HSPE1-MOB4, ZNF559, TIMM29, POLR3C, ARF4, SKA3, KRABD5, HAMP, CUL2, RANBP2, MAT2A, ATG9A,
GJA3, FARSA, BRD2, PPARGC1B, AAMP, SUCO, INTS2, MED25, RBBP6, PKM, TBCD, TMEM258, UBA3, NUCB1, SPCS2, LRRC37A3, SEC61G, RRP1, CFD, GLE1, H2BC13, RPF2, DNM1L, SPCS3, PPP2R1A,
GALP, PABPN1, DDX6, SUGP1, RBM4, RPS23, NAPG, KANSL2, UPF2, BRCA1, NFE2L2, MED28, RBM19, CEP131, POP1, RPP25L, GTF2E2, LCE1C, UTP18, LSM5, CHTF8, DDX23, TFIP11, RPL34, SERBP1,
DCTN2, NUDCD3, USP8, TOMM20, CCT5, RAD51D, NBPF3, SQSTM1, DHX36, CSTF3, HSF1, POLD2, SPDL1, SMARCB1, RRP7A, ANAPC13, NUP98, NUP107, URB2, FERMT2, TUBB8, NOP56, EIF2B1, EMC7, EFR3A,
GFER, RPLP1, TTI2, RRP15, PAX8, PPA2, POLR3D, UBA52, DNAJC8, RINT1, ESF1, TNNT2, INO80, GSTT2B, UBE2D3, HSD17B12, NCAPD2, KIF2C, BDP1, H3C13, H2AZ1, BRF1, NFRKB, PREB, SMC5,
UBAP1, FIP1L1, GTF2H2C, TIMM9, NUP88, POLR2H, IPO11, NOTCH2NLA, UTP11, RAD51, EIF3H, WDR26, CCDC86, NPAT, KRTAP4-2, THG1L, DIS3, AKIRIN2, GNL3, CNN2, MOG, TIPIN, EIF4G1, DSN1, RTF2,
NOM1, INTS12, ZNF335, BCLAF1, ZNF492, DDOST, DR1, TOMM40, TUBA1C, VPS33A, EXOSC3, PWP1, CENPP, MED18, ZNHIT3, CEP43, COPS2, PRELID3B, RPSA, MYBBP1A, DCLRE1B, KDELR1, GOSR2, RPTOR, AQP7,
OR4F4, GEMIN7, TOP1, ARRB1, HUS1, CHMP4B, EXOSC1, ZBTB17, RNF14, CHCHD1, SKP1, TSEN2, NDE1, PTPN11, XRCC5, INTS14, NDUFAB1, PSMD12, H2BC6, NBPF11, H2AC20, SRP68, XRN1, INTS15, NCAPH2,
KRTAP5-7, CTDNEP1, AGAP6, NRBP1, TICAM2, TRA2B, RPL17-C18orf32, MZT1, PPIL2, ATF4, FGF10, FAF2, ISG20L2, SRCAP, TXN, SRP19, NAA20, YBX1, UBE2H, ZNF511, KATNB1, ADPGK, MYO1H, PPIE, CENPH,
PRDM10, DHX16, EGLN1, IFITM2, PPRC1, SCAF8, RNF20, CCNB1, ELAC2, PPIA, ACTR5, ANLN, TGS1, CENPC, CWC27, VPS51, CHMP3, ATP6V0E1, BCAR1, UCHL5, NUP35, ATP6V1C1, DCTN3, ELP2, RPE,
SURF6, UBE2L3, NAA35, ITGAV, KAT5, STRN, CCDC59, ANKRD11, VPS37A, SKIC8, SUPT16H, CMPK1, HGS, STIL, TSLIG3B, EIF2B4, ERCC3, RMI1, PSMC1, OTOP1, H3-3A, TAF2, C19orf25, ATMIN, TELO2,
ZNHIT6, CWF19L2, GRWD1, STRAP, MYADM, GPHRA, ELP4, TAPT1, SMARCA5, ZNG1C, RAB18, ICE1, RBM33, PGAM1, RBM42, XPO5, RPS7, URM1, NOP53, GET3, CNEP1R1, CHMP1A, MST1, AAAS, AP2S1,
CTU2, ETFB, POLE3, EPN3, VPS18, MED7, INS, REV3L, MRGBP, RAD51C, DOHH, ORC1, GTF3C2, CHMP7, FNBP4, MAD2L1, ARPP19, TTC1, HMGCR, TIMM44, ARGFX, GOLGA6A, SMC6, MRPL21, EMC1,
DDX19A, BRAT1, FAM133B, CDC26, ZNF254, LAMTOR4, WDR70, EXOC4, SPTLC1, LTV1, NCAPH, H2AC12, SPDYE2, NOL8, ARFRP1, MED9, WAC, RSRC2, SETD5, GTF3C5, TSEN34, CRKL, CCDC174, EIF5A, NOL7,
VPS4A, DPY19L2, PTPA, OR1J1, NOP9, NOL11, EIF4B, ZNF407, H2AC13, OR7A10, EWSR1, NPIPA1, DDX27, MED20, MAEA, RPL7L1, TBCE, EDC4, ADAR, UTP23, ALG1L1P, OSTC, MED10, CDK4, BRCA2,
VPS35, STX5, EXO1, TFRC, VMA12, MRPS21, LENG8, PNKP, CFLAR, PXN, YEATS2, GTSE1, TTK, SSB, TPT1, SYT1, AGAP5, DPH1, KDM2A, SLC7A5, TAF1D, DNAJA3, BLTP2, UFL1, HMGCS1,
TAF1B, TPP2, PPP1R11, ORC5, INTS10, THAP1, ALYREF, TEN1, YARS2, RFC1, STXBP3, RTRAF, NKAPD1, PPP2CA, SKP2, LAMTOR2, BAP1, FAAP20, PIK3R4, SEC16A, TMED8, ATRIP, INTS8, TCERG1, PSMC4,
ZNF574, PDAP1, ANAPC10, PSME1, EAF1, COG2, ASF1A, CARM1, EXOC7, BTF3L4, RNF8, VEZT, APC, XRCC2, LIMS1, PPIL1, NOPCHAP1, SRP9, CLSPN, RPL28, GMNN, NOC2L, TEX10, PHF12, SPATA31A6,
SNRNP48, GTF3C1, AHCY, PC, HMGN2, DPH2, CNOT2, TP53RK, MVD, ZFP36L1, NHLRC2, PFN1, DOLK, RNF168, TRNP1, SCNM1, DYNLL1, SEC61B, ENO1, LPA, H2AC4, KCTD10, GAK, PDZK1IP1, RB1CC1,
TMEM240, HLA-C, PCNT, ACTB, CENPS, IFITM3, CDC42SE1, ORC4, IGSF5, NOS1AP, COG4, ZNF442, CDK13, RREB1, RNF40, LIN9, TRAF2, SDHD, NCKAP1, NSMCE2, MOCS3, SUPT3H, OR2T3, ZFP69B, RBX1,
PRKRA, UTP25, MKNK1, ELOA3BP, ZNF468, PLEKHN1, WDR83, OR5K2, PGS1, EXOSC7, NAF1, TOR2A, OLFML3, HCRTR1, LEO1, EIF1, TRIM49C, CCT7, FRG2, GPI, UBE4B, NOL12, YTHDF2, PRKRIP1, CHTF18,
DDX5, NR2C2AP, PDCL, COG8, COG1, H2BC4, MYCBP, PDCD6IP, GPR61, RELA, TXNL4B, ZZZ3, NBAS, TADA2A, RUMY2, TBC1D3B, H2BC14, PYM1, MANF, PDCD6, FAM32A, TEDC1, MIOS, TRPV3, TSFM,
GOLGA8K, ABCG1, ESCO2, LSM11, RPS27, OR2M3, CDK2, GTF2H2, CBX1, MINDY2, MED21, KANSL1, RPAP3, MIS12, NOLC1, SRPRB, OR7D4, C9orf78, FBLIM1, OR1D2, DDX19B, SEPSECS, THAP12, DERL2, DDX1,
RARS1, ZBTB7A, TFDP1, DDX46, CCS, TAF1A, SRRM2, SNRPA, CNOT6, FUBP1, RAD52, H2AC18, USP17L12, ATP5MF, PPM1E, MCMBP, TMPO, HS6ST1, FDPS, USP7, PPP1CB, EMC4, ADRM1, ZRANB2, NUDT4,
CCNK, CHLSN, ACD, ASPM, POT1, CDYL, OR2A1, WBP1L, PDPK1, PUM1, EXOSC9, VPS37C, ZFC3H1, VPS4B, PDCD7, SUMO2, SOCS3, LINC02875, EXOC8, PALB2, CIT, CXXC1, CDK12, MRE11, CSNK2A1,
USP17L5, SDAD1, GPATCH1, CINP, SRPRA, EIF2B5, ALG9, TCOF1, GYS1, SPRTN, WDR46, METAP2, EXOC3, OR1E2, GCN1, CNOT9, MZT2A, RPF1, PTPMT1, LURAP1L, LAMTOR3, NUP58, DDX21, NASP, CPNE7,
SLBP, NSL1, ZW10, EEF1E1, USF2, CLASRP, CAP1, CRIPTO, RRP9, ZNF143, MED16, ZNF317, ATP6V1H, ARPC3, RPL29, SIN3A, ZSCAN20, LIN54, ATP6V0D1, PPAN-P2RY11, PRRC2A, OR7A17, UBXN4, SEPHS2, WDR1,
TRMT5, XYLT2, HNRNPCL1, ALX3, STRIP1, ADSL, TMX2, KIFC2, CTDSPL2, NUMA1, DBF4, ITGB7, RRAGA, CCNL1, MARS2, DSCC1, SP2, RHOA, GET1, GPR17, MRPL53, OR2T29, RTF1, USP14, TM7SF2,
MKRN1, ZNF763, CDK6, ASB4, KRTAP21-1, PIP5K1A, DNTTIP2, GAR1, USP37, SLC39A5, NFATC2IP, USP19, RPL13A, DDN, ZNF816-ZNF321P, STON1-GTF2A1L, EIF3L, LARP1, EEF1B2, WDR25, SEC62, NUP153, OR2T5, TAX1BP1, RTEL1,
UBR5, NBEAL1, CEP85, CEP152, GATAD2A, TTC14, BOD1L1, DPM2, RBM18, SMARCE1, INTS13, BNIP1, LARP4, SDC1, GTF2F1, ACTR10, BBLN, CENPX, PRDX1, NAA25, TUBE1, C1orf74, CDCA3, SLC25A10, SCAF4,
ANKRD49, ZNF24, UBALD1, SMG7, SETD2, GLMN, RAB6A, H2AX, ARHGEF7, SEPHS1, SET, ST20, POU5F1B, TADA1, XRCC1, PGPEP1, TIAL1, DCTN1, PRKAR2A, DRAP1, ARPC4, ESPN, GTF2H3, SUPT7L, ZNF14,
ABHD11, PSRC1, GTF2I, HSD11B1L, ZCCHC9, H2BC18, BET1, EPC2, FNTA, PPME1, ADAT2, MBTPS1, LINC03124, CSDE1, RFC4, BAZ1B, MTRNR2L8, SUPT4H1, MAD2L1BP, RAD54L, PALM2AKAP2, PRAMEF5, CADM4, SUPV3L1, COP1,
IFT70A, POGZ, WSCD2, ZNF676, OGA, AATF, LCE1E, UBE2S, STX4, METTL1, MAGOH, BRD8, ZNF133, TADA3, SYT15, REV1, ILK, TAF6L, GMPPB, ERVW-1, OR51E1, DIMT1, CHUK, PHF23, TMED10,
TUBA3D, SCAP, KNL1, CCDC78, HOXD13, MYBL2, RPL30, SPTSSA, CCDC12, AKR7A3, RITA1, NELFCD, AP2M1, HASPIN, ASF1B, CEP135, DCTN4, PARVA, OSBP, FAM120A2P, RMND5A, GABPA, C1QTNF4, STIMATE-MUSTN1, CHCHD2,
ZC3H10, GSDMA, EED, PSD4, SLC9B1, DIDO1, DYNC1LI2, KLHL11, NBPF15, RPL36AL, FAHD2A, ZFP90, GMPS, BOLA2, GDI2, FBXW11, E2F1, GPAT2, RPP38, METTL3, OR3A3, EPG5, MBD3L2, ZNF253, KCNJ4,
LSM14A, PCNX3, TMEM130, BCAS2, VPS54, CPAP, ZNF593, UPF3A, ANKRD17, ZC3H13, LENG1, CXCL14, HOXC10, USP10, YY1, LOC7795, KLF16, RICTOR, SLC2A1, BIRC2, ZNF174, DIPK1A, CDRT15P3, TUBB3, TEAD1,
UTP6, CENPS-CORT, H2BC3, SIGLEC14, EDAR, ZNF382, TRAPPC2L, GTF3C3, TMSB10, LSM10, KRTAP9-4, SMPDL3B, POLE4, DNAJC11, CBLN1, ZNF284, DLG1, MED29, HAPLN2, FOXD4L6

Cells: JHOM-1 (Ovary Adenocarcinoma Cell Line)
Setup: Timecourse, 21 Days
Phenotype: cell proliferation
